LJP005 HA1E 24H-PD-184352-1.11
Homo sapiens, Enrichr library LINCS L1000 Chem Pert

Set type: genes differentially expressed after treatment with a drug or compound
Resource: https://clue.io/

Up-regulated or higher (54):
- ERAP2 (endoplasmic reticulum aminopeptidase 2)
- HOOK2 (hook microtubule tethering protein 2)
- NUPR1 (nuclear protein 1, transcriptional regulator)
- VDAC1 (voltage dependent anion channel 1)
- RSAD2 (radical S-adenosyl methionine domain containing 2)
- ADIPOQ (adiponectin, C1Q and collagen domain containing)
- JADE2 (jade family PHD finger 2)
- OAS3 (2'-5'-oligoadenylate synthetase 3)
- COL5A2 (collagen type V alpha 2 chain)
- MAFB (MAF bZIP transcription factor B)
- IFI44L (interferon induced protein 44 like)
- IFIT1 (interferon induced protein with tetratricopeptide repeats 1)
- TCF4 (transcription factor 4)
- XAF1 (XIAP associated factor 1)
- E2F2 (E2F transcription factor 2)
- EGF (epidermal growth factor)
- EDN1 (endothelin 1)
- CST1 (cystatin SN)
- CRYAB (crystallin alpha B)
- FKBP5 (FKBP prolyl isomerase 5)
- COL5A1 (collagen type V alpha 1 chain)
- INPP4B (inositol polyphosphate-4-phosphatase type II B)
- FILIP1L (filamin A interacting protein 1 like)
- PTGIS (prostaglandin I2 synthase)
- GPNMB (glycoprotein nmb)
- THBS1 (thrombospondin 1)
- CD99 (CD99 molecule (Xg blood group))
- TNFSF4 (TNF superfamily member 4)
- SLC1A1 (solute carrier family 1 member 1)
- TMEM47 (transmembrane protein 47)
- IFI27 (interferon alpha inducible protein 27)
- ZBTB16 (zinc finger and BTB domain containing 16)
- TNFAIP3 (TNF alpha induced protein 3)
- CFLAR (CASP8 and FADD like apoptosis regulator)
- ANXA3 (annexin A3)
- IL32 (interleukin 32)
- OAS1 (2'-5'-oligoadenylate synthetase 1)
- THBS4 (thrombospondin 4)
- HOXC6 (homeobox C6)
- HSPB8 (heat shock protein family B (small) member 8)
- ANPEP (alanyl aminopeptidase, membrane)
- NTRK2 (neurotrophic receptor tyrosine kinase 2)
- SRPX (sushi repeat containing protein X-linked)
- ISG15 (ISG15 ubiquitin like modifier)
- USP18 (ubiquitin specific peptidase 18)
- ADA (adenosine deaminase)
- GSTM3 (glutathione S-transferase mu 3)
- SCGB2A2 (secretoglobin family 2A member 2)
- PDZK1 (PDZ domain containing 1)
- MX1 (MX dynamin like GTPase 1)
- ICAM1 (intercellular adhesion molecule 1)
- COL10A1 (collagen type X alpha 1 chain)
- CCL2 (C-C motif chemokine ligand 2)
- BST2 (bone marrow stromal cell antigen 2)

Down-regulated or lower (39):
- LCN2 (lipocalin 2)
- ITM2C (integral membrane protein 2C)
- FCGBP (Fc gamma binding protein)
- CKAP4 (cytoskeleton associated protein 4)
- GPM6B (glycoprotein M6B)
- DDX3Y (DEAD-box helicase 3 Y-linked)
- SPRY1 (sprouty RTK signaling antagonist 1)
- CXADR (CXADR cell adhesion molecule)
- MMP7 (matrix metallopeptidase 7)
- KRT6B (keratin 6B)
- DCLK1 (doublecortin like kinase 1)
- CPNE3 (copine 3)
- TRIB2 (tribbles pseudokinase 2)
- RGCC (regulator of cell cycle)
- IGHM (immunoglobulin heavy constant mu)
- HBB (hemoglobin subunit beta)
- TFF3 (trefoil factor 3)
- RAPGEF2 (Rap guanine nucleotide exchange factor 2)
- IGL (immunoglobulin lambda locus)
- LPAR1 (lysophosphatidic acid receptor 1)
- S100A8 (S100 calcium binding protein A8)
- TMEM158 (transmembrane protein 158)
- CA2 (carbonic anhydrase 2)
- PUF60 (poly(U) binding splicing factor 60)
- MTSS1 (MTSS I-BAR domain containing 1)
- CRABP2 (cellular retinoic acid binding protein 2)
- IGKC (immunoglobulin kappa constant)
- SERPINB3 (serpin family B member 3)
- CX3CR1 (C-X3-C motif chemokine receptor 1)
- EGR1 (early growth response 1)
- TMX4 (thioredoxin related transmembrane protein 4)
- IGLL3P (immunoglobulin lambda like polypeptide 3, pseudogene)
- EREG (epiregulin)
- HLA-DQA1 (major histocompatibility complex, class II, DQ alpha 1)
- PSMD12 (proteasome 26S subunit, non-ATPase 12)
- S100A9 (S100 calcium binding protein A9)
- ADORA2B (adenosine A2b receptor)
- ID1 (inhibitor of DNA binding 1)
- NT5E (5'-nucleotidase ecto)
